Gene list: BRD-K77547509_3-cyclohexyl-6-{4-[3-(trifluoromethyl)phenyl]piperazin-1-yl}pyrimidine-2,4(1H,3H)-dione_VCAP_6.0_h_10.0_um
Species: Homo sapiens
Database: Harmonizome dataset LINCS L1000 CMAP Signatures of Differentially Expressed Genes for Small Molecules
Set type: small molecule perturbation
Association: gene-small molecule associations by differential expression of gene following small molecule perturbation
Measurement: gene expression by L1000 assay

Increased expression (28):
GLS PLK2 LGR5 CD36 HERPUD1 IDI1 XIST STAM HMGCS1 QPCT FGF13 PHACTR2 ATP6V1D SLC11A2 TUBA1A EZR S100A10 DLK1 PLOD2 HOXB2 SLPI PRAME DUSP14 TUBB2A ME1
TPD52L1 ALDH1A1 SLC39A8

Decreased expression (17):
- MT1X (metallothionein 1X)
- MT1M (metallothionein 1M)
- PARM1 (prostate androgen-regulated mucin-like protein 1)
- RXYLT1 (ribitol xylosyltransferase 1)
- BRCA1 (BRCA1 DNA repair associated)
- P4HTM (prolyl 4-hydroxylase, transmembrane)
- TCIM (transcriptional and immune response regulator)
- IRS2 (insulin receptor substrate 2)
- 1060P11.3
- ACTA2 (actin alpha 2, smooth muscle)
- TSEN2 (tRNA splicing endonuclease subunit 2)
- PRKACB (protein kinase cAMP-activated catalytic subunit beta)
- CLGN (calmegin)
- MT1F (metallothionein 1F)
- KRT19 (keratin 19)
- MYBPC1 (myosin binding protein C1)
- UBE3C (ubiquitin protein ligase E3C)
